Gene set: GPR82 knockdown 96h A549
Species: Homo sapiens
Database: Enrichr library L1000 Kinase and GPCR Perturbations
Set type: genes differentially expressed after knockdown, knockout, mutation or overexpression of the named gene
Resource: https://clue.io/

Up-regulated or higher (300):
ACOXL, ADGB, AGBL2, AGBL3, AKIRIN2-AS1, ALDH6A1, ALOXE3, AMELX, ANKRD1, ANO1, ANP32A-IT1, ASB4, ASIC3, ASMT, ATP1B4, ATP2B3, ATP4B, ATP8B3, BAIAP2, BPESC1, BRSK2, BTG4, C1orf50, C5AR2, CASP2,
CBLIF, CCAR2, CD2BP2, CD40, CDC14A, CDH20, CDKL5, CDY1, CEP290, CFAP43, CFAP68, CGGBP1, CHD2, CHRNB3, CIRBP, CLCA3P, CNPY3, CPLANE2, CT62, CTAGE1, CYLC2, CYP2A7P1, CYP7A1, DCLK2, DEF6,
DELEC1, DENND3, DIAPH2-AS1, DOT1L, DRD3, DRD5, DYM, EFNA2, EIF5A2, ELOA2, EXOSC1, F2RL3, FAM13C, FAM182B, FBXO24, FBXO4, FBXW10B, FCGR1A, FGF21, FLJ21369, FOLH1B, FOXD3, FOXO4, GALK1, GALR2,
GAPDHS, GARNL3, GCM1, GCM2, GFPT1, GFRA2, GHR, GJA9, GLRA3, GLRX, GNAT3, GP5, GPR135, GPX5, GRIN2D, GSC2, GYPE, H2BC11, H2BC15, H3-4, H3C7, H4C4, H4C6, HABP2, HAND2-AS1,
HCRTR1, HERC3, HEXA-AS1, HLA-DRB4, HNRNPK, HOXD12, HS3ST3B1, HTR7P1, HUWE1, HYDIN, IFNA1, IFNA10, IFNA2, IFNA5, IFNA8, IFT56, IL17A, IL33R, ITGB1, JPH3, KATNA1, KCNE4, KCNH6, KCNK13, KIAA0087,
KIAA1654, KIF24, KLF12, KLHL18, KNL1, KPLCE, KRT35, KRT36, KRT84, KRTAP4-7, LAMB4, LATS1, LBX1, LDHAL6B, LINC00837, LINC01711, LLPH, LOC100127886, LOC100130331, LOC100287483, LOC400084, LTC4S, LY6G6E, MAPK11, MAPK4,
MBTD1, MCF2, MCF2L2, MMP27, MSANTD2, MSH4, MTNR1A, MTUS2, MUSK, MYCNOS, MYCT1, MYEF2, MYO7B, N4BP2L2-IT2, NACA2, NCK1, NDUFAF5, NIN, NKAIN1, NKX3-2, NMUR1, NPAP1, NPHP1, NRDE2, NSUN7,
NUDT7, NXF2, OMP, OPRM1, OR10C1, OR10H2, OR2B2, OR2F2, OR2J2, OR2J3, OR2W1, OR7E24, OR7E87P, PADI4, PAX3, PBOV1, PCDH11X, PCDHA2, PCDHB17P, PCYT1B, PDC, PDE6C, PDS5B, PIP4K2B, PIWIL1,
PKD2L2, PNLIPRP2, POU1F1, POU4F3, PPARA, PPP1R3A, PPP4R4, PTH, PTPN21, PTPRJ, PTTG2, PYGO1, RAB40A, RAD21L1, RAD51B, RARB, RARS2, RASAL2, RAVER2, RBP3, REM1, REPS1, RFPL1, RFPL3S, RIC8B,
RPL13, RPL5, RPL7, RPS2P45, RPS6, RS1, RXFP3, SENP7, SIGLEC8, SLC13A1, SLC25A30, SLC25A31, SLC25A42, SLC4A10, SLC6A2, SLCO5A1, SMAD5-AS1, SMIM2, SNX29P2, SOX1, SOX14, SOX30, SP3P, SP4, SPACA1,
SPATA31C2, SPATA31F2P, SPICE1, SPO11, SSTR2, STAT5B, STX2, SUPT20H, TADA2A, TAS2R9, TCL6, TEF, TEX12, TEX41, TIGD6, TLL1, TLL2, TLX2, TONSL, TRAF3IP3, TRAV8-3, TREH, TREX2, TRPC3, TRPC5,
TSGA10, TTC22, TTLL5, TTTY2, TUSC3, UBE2D2, ULBP1, ULK4, VENTXP1, VHL, WHRN, XCR1, XYLB, YTHDC1, ZBBX, ZBTB1, ZBTB33, ZFYVE9, ZMYM5, ZNF254, ZNF362, ZNF41, ZNF471, ZNF674, ZNF80

Down-regulated or lower (300):
COPG2IT1, BTN1A1, CPNE6, CACNG5, MAP2K6, SKP1, CDYL, L2HGDH, SMAD6, NARS1, CCIN, DCTN4, ZNF197, HUS1, TBX4, DENND1C, IFNAR2, ANXA2, ASTE1, PPIB, UQCR10, CLCN6, RAD54L, ZNF669, LSM5,
DOLK, GRHL2, CIAO1, KIAA0319, LIN7C, CDH18, TEFM, ATP5PO, MAPKAPK3, GNAQ, HSD17B11, OCRL, PSG7, ZNF200, TRMO, ADM, FKBP4, CEMP1, RHEB, FANCC, HTR6, RPS6KC1, DUSP6, RABL3, AIMP2,
FXYD6, PPP1R2C, SLC39A9, CHRNA2, IDH1, ARMH3, UBXN2B, CDK19, USP15, KAZALD1, PTPN11, OR52A1, PAGR1, MPPE1, KIR3DX1, PPRC1, STAT3, CDKL2, EIF5, ATMIN, RMI1, PAK1, MYOD1, EEF2KMT, DENND1B,
LAGE3, DUSP13B, ZNF318, GTF3C2, SEC22B, PHAF1, NENF, CSTPP1, PICK1, OCLM, GNPTAB, GLRX3, BTBD7, CEP192, CIAO2B, HPS5, ZNF544, KCNK7, RGCC, ABRAXAS2, CUTC, MBIP, PKNOX2, RND3, UNC45A,
SEMA4G, CEBPB, ENTPD7, PGPEP1, ELAC1, KIR2DL5A, TACC1, LZTS3, KATNB1, PSPN, MEGF9, MLYCD, APC, SLC5A3, WDR4, MFAP3, GGTLC2, PRKCD, GOLIM4, PIK3C2A, FAM53B, CYTH1, SERPINI1, NMT1, SETMAR,
NDRG2, SPATA20, SLC25A6, POLR3B, BBS7, RCHY1, CAMKMT, CLCN2, SUZ12, ANGEL2, NOX5, SCGB2A1, PIM2, SCGB1D2, ELAVL4, NME1, MLLT10, CDK5R1, LUC7L2, MRPS28, GPD2, SDC1, ARHGEF12, CDKL3, DDX19A,
TIMP1, APEX1, GJA1, SNRPA, ERMP1, SRPK2, OSBPL10, FOXA2, GSTCD, NIPBL, AGPAT2, CLUL1, HIF1AN, ZFP64, FAM66D, GTF2A2, SARS1, CST8, ZNF142, STIP1, TNNT2, PART1, DDX47, LOC100507284, CAPN15,
FNDC8, VIM, SLC8B1, KCNF1, CDK9, GJD2, LRRC36, REG1CP, INHBB, NPY2R, PTPN6, LGALS1, SCAND2P, NMNAT2, RGN, LILRB1, MIS18A, TFAP4, HSPA1L, KRT9, IDI2-AS1, SDAD1, R3HDM4, PSMB5, HEMK2,
TUSC2, SNRPD2, CC2D2B, CPT2, ACTL7A, TNFRSF1A, POM121, SCIN, CROT, MEGF6, LOC100128640, WDTC1, C2orf42, THTPA, ARHGAP24, HSPA5, TRPV4, WNT8B, PHF20, ZWINT, NCKIPSD, RPS28, VDAC3, VPS13D, PKNOX1,
ZNF76, SMCHD1, DND1, PECR, CEP15, CLDN15, RFX2, CD6, ARSB, CCT5, MATN1, C6orf47, KRI1, RETREG2, INA, CD63, NDUFA9, TEX2, ASXL2, PSMB6, PHTF2, GAB1, KCNQ3, NPEPL1, TIMM10B,
DUSP12, SETD4, EBI3, UGT8, SPON2, THRA, TRAF6, RCAN1, NAA80, ZNF292, YBX3, DMTN, PRKAR2A, TTC9, IFIT5, ADRB2, MKRN3, RECQL5, TROAP, CFAP70, MRPS12, KCNAB2, TMSB10, LUZP2, ITGB8,
ETV1, DOCK2, PTPN12, MARF1, ZNF282, ACADVL, RBM17, PFN1, LRCH3, SLC50A1, SP1, DUS4L, EDEM3, ZNF189, PRAMEF11, ASF1A, LPCAT3, FMO5, TK2, GIGYF2, GNAI1, KIR3DL3, CPSF4, RPL11, PHB2
